AC-55649
Homo sapiens, Enrichr library LINCS L1000 Chem Pert Consensus Sigs

Set type: genes differentially expressed after treatment with a drug or compound
Resource: https://maayanlab.cloud/sigcom-lincs/#/Download

Up-regulated or higher (248):
ABCC5, ADAM28, ADGRG6, AGT, ALDH1A3, ALOX5AP, ANO1, ANXA10, ASPH, AURKA, AURKB, AUTS2, BCL3, BEX1, BIRC5, BLM, BUB1, C3, CA12, CALR, CAMK2N1, CARD10, CCL2, CCNA2, CCNB1,
CCND1, CCNF, CDC20, CDC25A, CDK1, CHD7, CHMP2A, CLDN10, COL2A1, COL6A1, CRISP3, CXCL1, CXCL8, CYP3A5, CYTL1, DCPS, DEFB1, DHRS2, DKK1, DNA2, DNAJB1, DNMT1, DTL, DUSP6, ECM1,
EIF5A, ELANE, ELF3, ELOVL6, ENC1, EPHA2, EREG, ERLIN1, EYA2, FAM107A, FANCG, FARSA, FOSL1, FOXF1, FOXG1, FUS, GATM, GINS1, GINS2, GPM6A, GPM6B, GPRC5B, GPX1, GRWD1, HAL,
HBB, HELLS, HES1, HEY1, HJURP, HMGCS2, HNRNPA2B1, HNRNPAB, HNRNPD, HNRNPH3, HNRNPL, HNRNPM, HOOK2, HOXB2, HOXB7, HP, HPGD, HSD17B2, ID1, ID4, IER2, IGFBP4, ITPRID2, JPT1, KIF11,
KIF18B, KIF20A, KIF4A, KIT, KRT13, KRT18, KRT19, KRT7, LAMB1, LAPTM5, LASP1, LGALS3BP, LIF, LMNB1, LMNB2, LMO2, LRRC17, LTBP3, LYPD1, MAGEA3, MAGEA6, MAN1C1, MARCKSL1, MAST4, MAT2A,
MBOAT7, MCM10, MCM2, MCM3, MCM4, MCM5, MCM6, MDC1, MEST, METRN, MGLL, MID1, MKI67, MLPH, MMD, MRTFB, MS4A3, MSANTD2, MUC16, MUC5AC, MUC5B, MYBL1, MYC, NASP, NET1,
NHERF1, NID1, NMT1, NOLC1, NOP56, NOTCH2, NPTX1, NR2F1, NRIP1, NUP62, NUP85, PARP1, PARP2, PFKFB3, PHLDA1, PHLPP1, PLAT, PLAU, PLAUR, PLK1, PLK2, PNN, PODXL, POLA1, POLE2,
PPARG, PPIF, PPP2R1B, PRKCA, PROM1, PSME3, PSRC1, RAB8A, RBM14, RGS2, RGS4, RIPK4, RRBP1, RRM2, RRS1, SAFB, SCGB2A1, SDC1, SDC4, SEC16A, SERPINB3, SF3B3, SLC20A1, SLPI, SMAD3,
SNRNP40, SOBP, SON, SORL1, SOX4, SOX9, SPATS2L, SPON1, SPRED2, SPRR3, SPRY2, SPRY4, SRGN, SRPX2, SST, STATH, STX1A, TACC3, TACSTD2, TBC1D1, TCN1, TFF3, TFPI2, TGM2, TIMCC,
TLE1, TNS3, TOP2A, TPX2, TRHDE, TSPAN5, TYMS, U2AF1, UBE2C, UBE2S, UGT2B28, UPK1B, VAMP8, WEE1, WNT5A, WWC1, YLPM1, ZIC1, ZMIZ1, ZNF586, ZNF587, ZWINT, ZYX

Down-regulated or lower (244):
ABHD4, ACAT2, ADH1B, AKR1C1, AKR1C2, AKR1C3, APOD, ARG2, ARL8B, ASAH1, ASNS, ATF3, ATF4, ATP1B3, ATP6V1D, ATP6V1E1, ATP6V1G1, BAG2, BCAT1, BLVRB, BNIP3, BNIP3L, CAMLG, CAV1, CCN3,
CCN5, CCNG1, CCNG2, CD1B, CD1E, CD46, CD48, CD52, CD55, CD86, CDKN1A, CDKN1C, CEBPD, CGRRF1, CHN2, CHPT1, CIAO3, CLCA1, CLEC2B, CLIC2, CNIH1, CNIH4, CNPY3, COQ8A, COXFA4L2,
CPB1, CPVL, CSGALNACT1, CSGALNACT2, CSTA, CTH, CTSZ, CXCL10, CYBRD1, CYP1B1, CYP51A1, DDIT3, DEGS1, DES, DHCR24, DHCR7, DIPK1A, DMAC2L, DNAJB9, DPP4, EIF3E, ELL2, ELOVL4, ELOVL5, ENO2,
ENPP2, FADS1, FADS2, FADS3, FAM162A, FGR, GABARAPL1, GAS1, GATA3, GATA6, GCH1, GDF15, GFPT1, GHITM, GLRX, GOLT1B, GPC4, GPNMB, GREB1, GREM1, GUK1, GULP1, HBP1, HDAC5, HERPUD1,
HLA-DQA1, HMGCS1, HMOX1, HOXC6, HS3ST3A1, IARS2, IDI1, IFI27, IFI44L, IFI6, IFIT1, IFIT3, IFITM1, IGFBP2, IGLL1, INSIG1, IPO13, IRS2, ISCA1, ISCU, ISG15, ITM2A, KLHL21, KLHL24, KLK2,
LAMP3, LAMTOR3, LDB3, LGALS3, LGALS8, LGR5, LSS, LY96, MAB21L2, MAFB, MAP1LC3B, MAP7, MCOLN1, ME1, MED21, MFAP5, MGST3, MICU2, MLF1, MME, MMP3, MOAP1, MSMO1, MXI1, MYO1D,
MYO5A, NCF2, NDRG1, NEFH, NEU1, NFIL3, NMU, NPC2, NPY, NUP58, NUPR1, OAT, OPN3, OPTN, PCK2, PDK4, PHYH, PIK3CA, PIN1, PLD3, POLR2K, PSAP, RAB40B, RAD23B, RALA,
RAMP1, RDH11, REEP5, REG1A, REG1B, REG3A, RETREG1, RGCC, RIOK3, RNF103, RORA, RRAGC, RSAD2, RSL24D1, S100A9, SARAF, SC5D, SCPEP1, SDC2, SELENOP, SELL, SERINC1, SGCB, SGMS1, SH3BGRL,
SH3GLB2, SLC16A1, SLC1A1, SLC38A2, SLC38A6, SLC3A2, SLC7A11, SLC7A5, SLC7A7, SLC7A8, SLCO3A1, SMPDL3A, SNAP23, SPINK4, SPTSSA, SQLE, SQSTM1, STAT1, TBC1D15, TBX3, TES, TGFBR3, TMEM135, TMEM38B, TMSB15A,
TNNC1, TRAM1, TRIB3, TRIM2, TSC22D3, TSPAN8, TSPYL5, TUBA1A, TWIST1, UBE2B, UFM1, VAMP1, VAT1, VEGFA, VLDLR, YME1L1, YPEL5, ZBTB16, ZNF277
